# Larotrectinib sulfate_J82

Organism: Homo sapiens
Source: Harmonizome dataset Tahoe Therapeutics Tahoe 100M Perturbation Atlas
Set type: drug perturbation
Association: gene-drug perturbation associations by differential expression of gene following drug perturbation
Measurement: gene expression by RNA-seq

Larotrectinib sulfate perturbation in J82 cell line (Tahoe Therapeutics)

Increased expression (100):
SERPINE1, PLOD2, ATP13A3, NAMPT, KLF7, FNDC3B, ZNF841, UBA6, PHLDB2, COL5A1, SLC12A8, ELL2, SEC61A1, ABCA1, PALM2AKAP2, ARF4, FLNB, CD44, NEK7, HIF1A, B2M, PODXL, TRIO, ETS1, TPM1,
GOLGA4, BASP1, COL4A2, TMEM41B, ARFGEF2, DCBLD2, VGLL3, PPP3CA, TOP2A, TPD52, FOXP1, MT1X, TGFB2, UACA, BCL2L1, SUCO, MKI67, PPME1, PTPN1, FTH1, CCNL1, MARCHF6, SYNE2, COL7A1, CDH2,
SEMA3C, AFAP1, IL6ST, GOLPH3, NCKAP1, PTBP3, RHOBTB3, TMF1, SMAP1, RPS6KC1, MYH9, VMP1, DGKD, OSMR, CENPF, TAPBP, ZEB2, VPS53, H1-4, TM9SF2, HEG1, KTN1, BHLHE40, NIPBL, SKIL,
NPEPPS, RB1CC1, SRP54, COPB1, TXNRD1, SCAF11, ANXA5, SPTBN1, B4GALT5, PICALM, IFI6, BZW1, SEC22B, ANO6, RASA2, ASPM, AGFG1, OLR1, ECPAS, ZFR, TPM3, TMEM39A, ZFAND5, LOXL2, TPX2

Decreased expression (100):
NALF1, ABI3BP, PHACTR1, IGFBP3, EXT1, GAPDH, INTS6, NDRG1, DLG1, SLIT2, DTNA, FTL, HSP90AA1, TLE4, ASPH, ABL2, RBMS3, TMSB10, PKM, F3, ACTG1, LPP, GLIS3, SEMA5A, ZSWIM6,
SDK1, PABPC1, HSP90B1, IGFBP5, ZNF804A, GNB1, HSPH1, GBE1, RPL35A, UBE2E2, DEK, ZC3HAV1, RAB7A, HSPA5, PRELID2, VIM, MARCKS, ADAMTS6, ANXA2, SIPA1L3, IMMP2L, NABP1, DIPK2A, HSPD1, E2F3,
ADAM32, GALNT18, TPT1, PTPRG, POTEF, WSB1, MBNL1, HERC4, SAMD4A, AGAP1, DENND1A, ADM, BRIP1, ADARB1, CAST, ITPR1, MAP1B, PLCB4, VDAC1, VCL, PPP1R10, AEBP2, RPLP2, HLA-B, HMGA1,
CAVIN1, RIGI, EIF4G3, RPS6, SMYD3, MTHFD1L, AHNAK, RPLP1, EEF2, GLS2, BCAT1, ENO1, MYO1E, SPDYA, CCDC80, DNAJA1, LMAN1, THSD4, UBAP2, HDAC9, PDIA3, NSD2, ANO4, TEAD1, PRKCA
